Organism: Homo sapiens
Source: Enrichr library HDSigDB Human 2021
Set type: gene signatures collected for Huntington's disease research
Resource: https://www.hdinhd.org/

Genes (50):
- AASS (aminoadipate-semialdehyde synthase)
- ABCB11 (ATP binding cassette subfamily B member 11)
- ACAT2 (acetyl-CoA acetyltransferase 2)
- ALG14 (ALG14 UDP-N-acetylglucosaminyltransferase subunit)
- ARMCX4 (armadillo repeat containing X-linked 4)
- ASS1 (argininosuccinate synthase 1)
- BCO1 (beta-carotene oxygenase 1)
- CCAR1 (cell division cycle and apoptosis regulator 1)
- CDIP1 (cell death inducing p53 target 1)
- CDKN1A (cyclin dependent kinase inhibitor 1A)
- CEP85 (centrosomal protein 85)
- CREB3L2 (cAMP responsive element binding protein 3 like 2)
- CRYL1 (crystallin lambda 1)
- CTH (cystathionine gamma-lyase)
- CTIF (cap binding complex dependent translation initiation factor)
- EIF4EBP3 (eukaryotic translation initiation factor 4E binding protein 3)
- GCC1 (GRIP and coiled-coil domain containing 1)
- GSTA1 (glutathione S-transferase alpha 1)
- GSTA2 (glutathione S-transferase alpha 2)
- GSTA3 (glutathione S-transferase alpha 3)
- GSTA5 (glutathione S-transferase alpha 5)
- GSTM1 (glutathione S-transferase mu 1)
- GSTM5 (glutathione S-transferase mu 5)
- HNF4A (hepatocyte nuclear factor 4 alpha)
- IL1R1 (interleukin 1 receptor type 1)
- IL6R (interleukin 6 receptor)
- LHX6 (LIM homeobox 6)
- MAP3K5 (mitogen-activated protein kinase kinase kinase 5)
- MIPEP (mitochondrial intermediate peptidase)
- NFXL1 (nuclear transcription factor, X-box binding like 1)
- NR1I2 (nuclear receptor subfamily 1 group I member 2)
- OAT (ornithine aminotransferase)
- PECR (peroxisomal trans-2-enoyl-CoA reductase)
- PLIN2 (perilipin 2)
- PTGDS (prostaglandin D2 synthase)
- R3HCC1L (R3H domain and coiled-coil containing 1 like)
- RAPGEF4 (Rap guanine nucleotide exchange factor 4)
- RGS5 (regulator of G protein signaling 5)
- SLC17A1 (solute carrier family 17 member 1)
- SLC25A22 (solute carrier family 25 member 22)
- SLC51B (SLC51 subunit beta)
- STAT3 (signal transducer and activator of transcription 3)
- TACC2 (transforming acidic coiled-coil containing protein 2)
- TENT5C (terminal nucleotidyltransferase 5C)
- UGT1A10 (UDP glucuronosyltransferase family 1 member A10)
- UGT1A7 (UDP glucuronosyltransferase family 1 member A7)
- UGT1A8 (UDP glucuronosyltransferase family 1 member A8)
- UGT1A9 (UDP glucuronosyltransferase family 1 member A9)
- WNT9B (Wnt family member 9B)
- ZBTB16 (zinc finger and BTB domain containing 16)

Gene list: Down-regulated Genes In The Liver Of 10 Mon HD Q140 Mice Vs Q20 GSE78273
Study: GSE78273
